Organism: Homo sapiens
Source: Harmonizome dataset Tahoe Therapeutics Tahoe 100M Perturbation Atlas
Set type: drug perturbation
Association: gene-drug perturbation associations by differential expression of gene following drug perturbation
Measurement: gene expression by RNA-seq

Increased expression (100):
- SQSTM1 (sequestosome 1)
- SPARC (secreted protein acidic and cysteine rich)
- CSTB (cystatin B)
- RHOBTB3 (Rho related BTB domain containing 3)
- HDAC9 (histone deacetylase 9)
- MT2A (metallothionein 2A)
- VIM (vimentin)
- PALM2AKAP2 (PALM2 and AKAP2 fusion)
- B2M (beta-2-microglobulin)
- RND3 (Rho family GTPase 3)
- CTSB (cathepsin B)
- CCND1 (cyclin D1)
- HS3ST3A1 (heparan sulfate-glucosamine 3-sulfotransferase 3A1)
- EIF1 (eukaryotic translation initiation factor 1)
- ZBTB20 (zinc finger and BTB domain containing 20)
- CRIM1 (cysteine rich transmembrane BMP regulator 1)
- HLA-B (major histocompatibility complex, class I, B)
- CD44 (CD44 molecule (IN blood group))
- FNIP1 (folliculin interacting protein 1)
- FBXL7 (F-box and leucine rich repeat protein 7)
- NAV2 (neuron navigator 2)
- ANTXR1 (ANTXR cell adhesion molecule 1)
- FBN1 (fibrillin 1)
- AKT3 (AKT serine/threonine kinase 3)
- RSAD2 (radical S-adenosyl methionine domain containing 2)
- PBX3 (PBX homeobox 3)
- GAPDH (glyceraldehyde-3-phosphate dehydrogenase)
- JMJD1C (jumonji domain containing 1C)
- NPC1 (NPC intracellular cholesterol transporter 1)
- TPT1 (tumor protein, translationally-controlled 1)
- FTL (ferritin light chain)
- LMO7 (LIM domain 7)
- UBC (ubiquitin C)
- AUTS2 (activator of transcription and developmental regulator AUTS2)
- SP100 (SP100 nuclear body protein)
- AHNAK2 (AHNAK nucleoprotein 2)
- SLC39A11 (solute carrier family 39 member 11)
- FNDC3B (fibronectin type III domain containing 3B)
- KLHL24 (kelch like family member 24)
- NAP1L1 (nucleosome assembly protein 1 like 1)
- RNF213 (ring finger protein 213)
- PODXL (podocalyxin like)
- ANKRD1 (ankyrin repeat domain 1)
- ABCA1 (ATP binding cassette subfamily A member 1)
- OPTN (optineurin)
- SFTPA2 (surfactant protein A2)
- IGFBP7 (insulin like growth factor binding protein 7)
- DOCK5 (dedicator of cytokinesis 5)
- HLA-E (major histocompatibility complex, class I, E)
- SH3BP5 (SH3 domain binding protein 5)
- ABL2 (ABL proto-oncogene 2, non-receptor tyrosine kinase)
- EIF2AK2 (eukaryotic translation initiation factor 2 alpha kinase 2)
- PARP14 (poly(ADP-ribose) polymerase family member 14)
- STAT1 (signal transducer and activator of transcription 1)
- WDFY1 (WD repeat and FYVE domain containing 1)
- IFITM1 (interferon induced transmembrane protein 1)
- FMNL2 (formin like 2)
- HLA-A (major histocompatibility complex, class I, A)
- FBXL2 (F-box and leucine rich repeat protein 2)
- SCD (stearoyl-CoA desaturase)
- SMG1 (SMG1 nonsense mediated mRNA decay associated PI3K related kinase)
- RPS8 (ribosomal protein S8)
- ANKRD12 (ankyrin repeat domain 12)
- OGA (O-GlcNAcase)
- TIMP2 (TIMP metallopeptidase inhibitor 2)
- RPL37A (ribosomal protein L37a)
- PRKAG2 (protein kinase AMP-activated non-catalytic subunit gamma 2)
- FOXP1 (forkhead box P1)
- RABGAP1L (RAB GTPase activating protein 1 like)
- RPS13 (ribosomal protein S13)
- ARHGEF10 (Rho guanine nucleotide exchange factor 10)
- EEF2 (eukaryotic translation elongation factor 2)
- PGRMC2 (progesterone receptor membrane component 2)
- DDX60L (DExD/H-box 60 like)
- MYO9A (myosin IXA)
- RAB7A (RAB7A, member RAS oncogene family)
- IFITM3 (interferon induced transmembrane protein 3)
- GOLGA4 (golgin A4)
- TTC3 (tetratricopeptide repeat domain 3)
- RPS3 (ribosomal protein S3)
- MMP12 (matrix metallopeptidase 12)
- AKAP9 (A-kinase anchoring protein 9)
- RPL31 (ribosomal protein L31)
- IFI16 (interferon gamma inducible protein 16)
- MYOF (myoferlin)
- NT5C2 (5'-nucleotidase, cytosolic II)
- DKK3 (dickkopf Wnt signaling pathway inhibitor 3)
- FNIP2 (folliculin interacting protein 2)
- RPS6 (ribosomal protein S6)
- OSBPL8 (oxysterol binding protein like 8)
- NHS (NHS actin remodeling regulator)
- BPTF (bromodomain PHD finger transcription factor)
- SPTBN1 (spectrin beta, non-erythrocytic 1)
- ANKIB1 (ankyrin repeat and IBR domain containing 1)
- TXNIP (thioredoxin interacting protein)
- RPS12 (ribosomal protein S12)
- GNA13 (G protein subunit alpha 13)
- SORBS2 (sorbin and SH3 domain containing 2)
- ACTG1 (actin gamma 1)
- DOCK9 (dedicator of cytokinesis 9)

Decreased expression (100):
- IGFBP3 (insulin like growth factor binding protein 3)
- ADAMTS6 (ADAM metallopeptidase with thrombospondin type 1 motif 6)
- SERPINE1 (serpin family E member 1)
- COL5A1 (collagen type V alpha 1 chain)
- MAP1B (microtubule associated protein 1B)
- TMSB10 (thymosin beta 10)
- AKAP12 (A-kinase anchoring protein 12)
- HSPA5 (heat shock protein family A (Hsp70) member 5)
- CDH13 (cadherin 13)
- COL8A1 (collagen type VIII alpha 1 chain)
- ZC3HAV1 (zinc finger CCCH-type containing, antiviral 1)
- LOX (lysyl oxidase)
- PLAT (plasminogen activator, tissue type)
- DLG1 (discs large MAGUK scaffold protein 1)
- NAV1 (neuron navigator 1)
- ABI3BP (ABI family member 3 binding protein)
- HSP90AA1 (heat shock protein 90 alpha family class A member 1)
- TAGLN2 (transgelin 2)
- CACNA2D3 (calcium voltage-gated channel auxiliary subunit alpha2delta 3)
- IFIT2 (interferon induced protein with tetratricopeptide repeats 2)
- EGFR (epidermal growth factor receptor)
- FLT1 (fms related receptor tyrosine kinase 1)
- ASPH (aspartate beta-hydroxylase)
- POTEF (POTE ankyrin domain family member F)
- HIVEP3 (HIVEP zinc finger 3)
- THBS2 (thrombospondin 2)
- EFNA5 (ephrin A5)
- MAP4K4 (mitogen-activated protein kinase kinase kinase kinase 4)
- FN1 (fibronectin 1)
- SLC8A1 (solute carrier family 8 member A1)
- PFN1 (profilin 1)
- TFPI (tissue factor pathway inhibitor)
- S100A10 (S100 calcium binding protein A10)
- PDE4D (phosphodiesterase 4D)
- MACF1 (microtubule actin crosslinking factor 1)
- HSP90AB1 (heat shock protein 90 alpha family class B member 1)
- DIRAS3 (DIRAS family GTPase 3)
- ERRFI1 (ERBB receptor feedback inhibitor 1)
- CALR (calreticulin)
- LMNA (lamin A/C)
- HSPB1 (heat shock protein family B (small) member 1)
- CDC42EP3 (CDC42 effector protein 3)
- FRMD4A (FERM domain containing 4A)
- RRBP1 (ribosome binding protein 1)
- LRRC17 (leucine rich repeat containing 17)
- GARS1 (glycyl-tRNA synthetase 1)
- RBMS3 (RNA binding motif single stranded interacting protein 3)
- SIPA1L3 (signal induced proliferation associated 1 like 3)
- P4HB (prolyl 4-hydroxylase subunit beta)
- HNRNPA2B1 (heterogeneous nuclear ribonucleoprotein A2/B1)
- TPM3 (tropomyosin 3)
- IL7R (interleukin 7 receptor)
- PLOD2 (procollagen-lysine,2-oxoglutarate 5-dioxygenase 2)
- OASL (2'-5'-oligoadenylate synthetase like)
- SAMD9 (sterile alpha motif domain containing 9)
- PRSS23 (serine protease 23)
- WARS1 (tryptophanyl-tRNA synthetase 1)
- VEGFA (vascular endothelial growth factor A)
- KCNQ5 (potassium voltage-gated channel subfamily Q member 5)
- TENT5A (terminal nucleotidyltransferase 5A)
- ANXA1 (annexin A1)
- SH3KBP1 (SH3 domain containing kinase binding protein 1)
- ITGA5 (integrin subunit alpha 5)
- C12orf75 (chromosome 12 open reading frame 75)
- SP3 (Sp3 transcription factor)
- FNDC3A (fibronectin type III domain containing 3A)
- SLC38A1 (solute carrier family 38 member 1)
- ARHGEF2 (Rho/Rac guanine nucleotide exchange factor 2)
- ZFP36L1 (ZFP36 like 1 zinc finger CCCH-type)
- EXT1 (exostosin glycosyltransferase 1)
- RAI14 (retinoic acid induced 14)
- BHLHE40 (basic helix-loop-helix family member e40)
- SLC5A3 (solute carrier family 5 member 3)
- CKAP4 (cytoskeleton associated protein 4)
- SEMA5A (semaphorin 5A)
- PTPN14 (protein tyrosine phosphatase non-receptor type 14)
- ACTR2 (actin related protein 2)
- FSTL1 (follistatin like 1)
- PDIA6 (protein disulfide isomerase family A member 6)
- MTHFD1L (methylenetetrahydrofolate dehydrogenase (NADP+ dependent) 1 like)
- ACTN4 (actinin alpha 4)
- DDR2 (discoidin domain receptor tyrosine kinase 2)
- MAP4 (microtubule associated protein 4)
- MSN (moesin)
- JAZF1 (JAZF zinc finger 1)
- RPS6KC1 (ribosomal protein S6 kinase C1)
- GNAI2 (G protein subunit alpha i2)
- CTNNA1 (catenin alpha 1)
- NCOR2 (nuclear receptor corepressor 2)
- ADAM9 (ADAM metallopeptidase domain 9)
- ELL2 (elongation factor for RNA polymerase II 2)
- CDK6 (cyclin dependent kinase 6)
- SYTL3 (synaptotagmin like 3)
- COL3A1 (collagen type III alpha 1 chain)
- PITPNC1 (phosphatidylinositol transfer protein cytoplasmic 1)
- SLC7A5 (solute carrier family 7 member 5)
- FOSL1 (FOS like 1, AP-1 transcription factor subunit)
- CARS1 (cysteinyl-tRNA synthetase 1)
- SON (SON DNA and RNA binding protein)
- CEP170 (centrosomal protein 170)

Set: XRK3F2_A-172
XRK3F2 perturbation in A-172 cell line (Tahoe Therapeutics)
